AB-15-FB25_10uM
Homo sapiens, Harmonizome dataset NIBR DRUG-seq U2OS MoA Box Gene Expression Profiles

Dose=10uM, Labetalol, beta-Adrenoceptor Antagonists;alpha-Adrenoceptor Antagonists targeting ADRA1B, ADRA1A, ADRB1 (Novartis, 3869)

Link: https://pubchem.ncbi.nlm.nih.gov/compound/3869
Set type: drug perturbation
Association: gene-drug perturbation associations by differential expression of gene following drug perturbation
Measurement: gene expression by RNA-seq

Increased expression (8):
MT2A MT1E PSMD12 MT1X NDUFA3 RPL13A UBL5 MT1B
